Set: LIVF001-023
Species: Homo sapiens
Database: Enrichr library LINCS L1000 Chem Pert Consensus Sigs
Set type: genes differentially expressed after treatment with a drug or compound
Resource: https://maayanlab.cloud/sigcom-lincs/#/Download

Up-regulated or higher (249):
ABI1, ACOT7, ACSL1, ACSL3, ACTN1, ADA, ADAM9, ADAMDEC1, AIF1, AK4, AKR1B10, AKR1C3, AKR7A2, AKR7A3, ALDH1A1, ALDH1A3, ALDH3A1, ALOX15B, ALOX5, AMACR, ANXA3, ARAP2, AREG, ARG2, ARHGAP12,
ARPP19, ASPH, ATF3, ATOX1, ATP13A3, ATP6V1D, ATXN1, AXIN1, AZGP1, BAG2, BCHE, BCL6, BHLHE41, BLNK, BMP2, C1QB, C1QTNF3, CAPG, CASP7, CCL20, CCL4, CCND2, CD151, CD81, CD99,
CHN2, CHRDL1, CKB, CKS2, COA3, COX17, CPD, CSRP1, CTSG, CTSH, CXCL10, CXCL11, CXCL13, CXCL9, CYBB, CYFIP1, CYFIP2, CYP1A1, DACH1, DBN1, DEFB1, DES, DHCR24, DHRS2, DSE,
DYNLL1, ELF3, EMX2, ENAH, EPB41L3, EXOSC4, F3, FGF13, FGFBP1, FGFR1, FKBP10, FMOD, FOSL2, G6PD, GAB2, GALNT3, GALNT6, GAS7, GBP1, GBP2, GCH1, GDF15, GM2A, GNA15, GOLM1,
GPNMB, GPR87, GPX2, GRAMD1B, GSAP, GSTT1, GTPBP4, HACD1, HOMER3, IFI16, IFRD2, IGFBP2, IL1A, ITGAV, KLK5, LAIR1, LEF1, LGALS4, LIMA1, LIMK2, LPP, LPXN, LRP4, LSM5, LSM7,
LUM, LYPD1, MAP3K8, MFAP5, MICALL1, MMP2, MMP9, MPP1, MS4A1, MSRB2, MXRA5, MYL12B, MYO5C, MYO6, NBL1, NCAM1, NDRG1, NEBL, NEK7, NKX3-1, NPC2, NPTN, NPY, NR1H3, NUDT9,
OPTN, PARD3, PARP2, PAWR, PCNA, PCP4, PDGFC, PDIA3, PDZD8, PFKFB3, PFKP, PHLDA2, PLA2G4A, PLAT, PLAUR, PLCB1, PPP3CA, PRKCB, PRUNE2, PSMB10, PSMB9, PTGER3, PTPRK, QDPR, RAB11FIP2,
RAB20, RAB32, RAB38, RAD23B, RALGDS, RBM47, RBPJ, RND3, RNF128, RPS4Y1, RUBCNL, RUFY3, SASH3, SAT1, SCARB2, SCEL, SCML1, SCNN1A, SEC61G, SELENOP, SERPINA1, SERPING1, SETBP1, SFTPA2, SGCB,
SGPL1, SH3TC1, SHTN1, SLBP, SLC16A1, SLC7A1, SMCO4, SMTN, SORBS1, SORBS2, SORD, SPINK1, SPOCK1, SPRR3, SPRY2, SPTSSA, SVIL, TAF1D, TAGLN, TAP1, TARP, TBC1D9, TBL1X, TCL1A, TGFA,
TGIF1, THOC7, TIAM1, TLE4, TLR4, TMEM134, TMEM135, TMPRSS2, TNC, TNFAIP3, TNFSF13, TSPAN7, TSPAN8, TYMP, UBE2S, UGDH, USP6NL, VAMP5, WIF1, WT1, YAP1, YBX3, YME1L1, ZBED2

Down-regulated or lower (241):
MRPS27, CCNE2, PRKAR2B, ARMCX1, RELN, YPEL5, TYRP1, BICC1, NMU, EIF3E, THBS1, ILF2, TRIB2, GBA3, HSPA1A, CD83, SNCAIP, PNMA8A, GYPC, OGFRL1, S100A7, ELOVL5, GJA1, DLK1, ID3,
ZNF423, RB1, UQCRB, ARNT2, LAMP5, DNMT3B, SERPINA5, MFAP3L, SERPINF1, GOLGA8H, EIF3M, MAP7, CD36, OXA1L, TFR2, XK, LRP2, DCLK1, AKIRIN1, UBAC1, HOXD1, NPIPB3, ZFP36L2, HPGD, RRS1,
CBR3, CD48, DPH5, PSMB5, JUNB, ISG15, G0S2, APH1A, PTX3, PROM1, ATP2B2, EDN3, VRK3, B3GALNT1, HK1, ABHD17A, LGALS1, INA, FSCN1, RBM3, PFKL, CDH11, ENPP1, DLD, TMSB15A,
NPR3, ZNF652, THAP11, TFPI, EIF3K, MEST, BRD3OS, IER2, EIF3G, FSD1, C5, LIN28A, ZFAND1, CSRP2, CD69, GREM1, APEX1, STMN2, RARRES2, COX5A, CD40, SLC25A5, SUMO3, SPIN1, MYH14,
RUNX3, SLC35E2B, ICAM2, CLGN, CRISP3, SLC35D1, ABCA8, CAMLG, TCTN1, MAN1C1, ERGIC3, FABP4, ZNF586, CP, AQP1, FXR1, MOAP1, RGCC, MUC5B, IFIT1, CD52, CYBA, PCMTD2, PABPC4, APBA2,
DMBT1, ADD2, HMGA1, SCGB2A1, NEFH, MDFIC, VCAM1, RAP2A, FASTKD5, RSL24D1, CA4, FCGBP, PLEKHF2, HSPA8, ANOS1, HEBP1, CD302, ID1, UQCRC2, PTDSS1, KRAS, DPYSL2, PLPPR4, RNASET2, GALC,
GNG11, HSD17B2, TFPI2, RNASE1, HABP2, FCER1A, JCHAIN, TMEM14B, KLF10, MFNG, GPX4, HEY1, HAT1, FMO1, NDFIP1, ARMCX2, LYPD3, YTHDF1, MEF2C, CRIP1, CCN2, NID2, CCNG1, COL18A1, SELENOW,
SMAD3, UFM1, COPS2, ABHD6, PPBP, SRGN, METAP2, GPER1, ADCY9, ISOC1, ACTB, CD207, CDKN2C, LRRC8D, TSPYL5, STC1, REPIN1, GABRP, TFF1, SYT1, SLC25A6, SFRP4, SRPRA, UBE2G2, PAPSS2,
ZNF264, IGBP1, DNAJB6, NCAN, AXL, PODXL, LAPTM4B, PAMR1, LEPR, DEPTOR, SLC47A1, UFC1, MYBL1, HIPK1, RFTN1, CS, SERPINA3, EFHC2, CD34, CXCL14, MTERF3, CITED2, GPM6B, SERPINE2, COQ8A,
CXCL8, DUSP11, TOMM20, EEF1A2, DHX40, SAMHD1, KRT14, DLC1, CLDN5, PRMT5, MRPS2, OLFM1, CLDN10, SEMA6A, CADM1, CYTIP
